# Supplemental, PMC6879830 (Tablesupplemental)

Organism: Homo sapiens
Source: Enrichr library Table Mining of CRISPR Studies
Set type: hits from tables of published CRISPR screens

Genes (2992):
SUPV3L1, LTN1, KCTD13, ZIC5, RSL1D1, TFAM, UQCRC1, PKP4, MYCBP2, GNG12, PSMC3, TBC1D10B, GPBP1L1, DCAF5, NEMF, TUBB, NXT1, BCL9L, UPF2, DFFA, RALGAPA1, CCT3, ZBED3, NCBP1, EIF4G1,
ZSWIM3, HSP90B1, TRAP1, SRRM2, MRPL3, TUBB2B, PLEKHG1, PMVK, YTHDF3, ESYT1, PDE12, AURKA, DDX10, NIPBL, RNF2, C9orf85, ZNF219, KIF14, LEO1, EIF4A1, IRF2, AFG3L2, SOD1, KIF11, SLC25A1,
SMC1A, PDIA4, AUP1, ANKRD39, HPRT1, AURKB, CRTC2, SNX9, AMPD2, MLYCD, IRF2BPL, LYPLAL1, ANP32A, ITPK1, YBX3, ATRX, SHROOM2, PPIL1, TRMT44, WDR55, NAB1, GANAB, APAF1, MTFR1, ATP5MK,
FOXP1, NAP1L1, MCM9, ZNG1B, PYCR2, RPS14, TECR, HECTD1, ING4, JMJD1C, CHCHD1, MRPL4, CPEB2, ACOT11, ICAM5, ESD, MRPL50, GADD45GIP1, CFAP20, CACTIN, ZNF384, BCKDHA, ATP2A2, HOXD11, NDUFS3,
DDX17, H2BC26, RPS7, SLC3A2, USF3, AK2, ACIN1, ZNF620, CHID1, SPCS2, PARP1, DHX15, PPAT, MRPS35, RPL35A, SLC25A4, TENT2, HTATSF1, RPS23, ELAVL1, NAT10, KCTD3, ZNF536, KIF5B, NSFL1C,
PRPF8, EIF2A, TCF7L1, ZMAT2, BOP1, APTX, FRA10AC1, EMILIN3, RBM33, YY1AP1, KLHL7, POGZ, MIOS, NISCH, NUP98, MYL6, PABPC1, KCNAB2, VEZF1, DNAJC16, B4GAT1, PLAGL2, ILKAP, THYN1, EGLN1,
CPNE1, EIF2S1, DNAL4, IPO5, ZNHIT3, FBXO31, STARD7, CDC42BPA, APC, SEC23B, UQCC5, WBP11, NUP35, NUFIP2, VPS4A, HYOU1, PGD, HCFC1, DSP, EIF1AD, DACT1, TEX9, ILF3, FOXF2, SAE1,
KLHDC4, ATP12A, DCAF13, WASHC5, IFT25, SARNP, WASHC2A, COA5, PUM2, EVI5L, NUDT16L1, SLC25A10, TICRR, SLC25A3, SF3B6, PFDN5, DHCR7, BRPF1, CTNND1, CLPX, LRRC59, RBM23, RYR2, ZRANB2, ATAD3B,
PDCD6, NCKAP1, STMN2, CRIPT, OIP5, ATAD3A, PGRMC1, DDX19B, CDC42BPB, COQ5, PRRC2A, KLHDC10, EIF4G3, TAF2, UBE2M, DNAJC9, PATZ1, HOXC6, CCSER2, SNRPD1, DR1, PPP6R3, RRM2, CHD7, ARHGAP42,
BUB3, USP16, RBPJ, PLEKHA4, SLAIN2, H2BC12L, WDR48, CWC27, LARP1, PKP2, CSNK2B, MRPL21, PHF5A, DHRS2, YIPF5, SEC63, DRAP1, NEFM, FOXG1, MSL1, RPS16, FOXP4, CAP1, MAP3K7, AAMDC,
SWT1, SKP2, NDUFAF4, RCC1L, RPLP0, H1-0, WDR24, NCOA3, ZNF629, PSME3, CIAPIN1, SRSF9, HNRNPF, CEP135, WDR59, ABCF2, PKM, SRSF2, MCMBP, TAOK2, DDX27, MCRIP2, ALG13, MAML1, FAM76A,
TRIR, USP1, NFIA, ADAR, SSBP2, MRPL12, SIRT1, NDUFS6, FRG1, SF1, TIMM21, ATF1, CUL3, DDX3X, IGFBP5, ARID5B, MRPS21, PHF14, POLR1A, MTERF1, SERBP1, SEH1L, PAPOLG, TPM3, CORO2A,
ABCF1, MTMR1, SDF2L1, TBL2, PDZD11, YTHDF2, MIDEAS, UBE2V2, DCP1B, TNRC6C, COX17, HCCS, DIPK1B, AP3S2, MCM5, NEFL, FXR2, ATP5F1B, SEC23A, PDHA1, NUP88, TAB2, WASHC2C, CREBBP, LRRC47,
BCL7C, DNAJB6, RPA1, ZNF624, MSH6, NR2C1, UBAP2, UBR4, NKAP, TANC2, INTS6, TBCA, CCDC13, SNX5, NR3C1, CPEB4, WNK1, FAU, NME4, SCFD1, NUDT21, BCKDHB, MSI1, SYNE1, SREK1IP1,
SPRTN, PAN3, SRM, PITHD1, FAM222B, AMBRA1, SMC4, NFX1, CKAP2L, CHMP1A, CLINT1, AHSA1, ACTL6A, RYBP, DCP1A, MRPS10, ZNF703, TAF6L, PHGDH, CLTA, CCDC97, PSMD2, DCTN2, KAT7, H1-2,
DNAJB12, ZNF593, FOXF1, HOXA3, KPNA1, CBX1, PRPF40A, RFC5, RAVER2, AMMECR1L, MAML2, CCDC124, ADD3, EIF2B3, BCL7A, RPL15, RPL27, IBA57, GTF2F2, SF3A1, RPL34, RPS2, KRT6B, CEP170P1, NHLRC2,
TRAF3IP2, EIF2S3, LSM14B, ZFHX3, DDX42, KIF3A, CAPZA2, PDAP1, NDUFS2, MAGOH, TIMM44, PEBP1, SERF2, IDI1, PKN2, SP100, ZBTB33, VKORC1, PDIA3, SPRYD3, CFDP1, RESF1, SAR1A, MOCS3, KMT2D,
ZC3H15, RPS18, RPL6, PDLIM7, AHCYL2, AKTIP, L1RE1, BAHCC1, HAP1, TRMT10A, SPATA2, KLHL22, TCF4, AXIN1, RNF111, MRPL52, PCBP2, PABPN1, EXOC3, COXFA4, HBS1L, HACD3, HOXB6, LRCH3, EIF3I,
SRP68, SMC2, NUP188, FKBP4, HIPK1, SLC25A5, TMA7, ATXN2L, FAM156A, TOP1, CYFIP2, RACK1, GPN1, DDB1, TRAIP, RBMX2, ARIH1, SUGP2, ZBTB5, CCT8, SIM2, MON2, ARHGEF39, NATD1, FAM168A,
RAF1, SDF4, KPNA4, RCC1, KPNA2, USP54, USP21, UBA5, PGAM1, RPS15, SP1, C1orf174, KPNA6, MRPS18B, CRMP1, NIPSNAP1, HAGH, ZNF281, RPL4, NUMBL, RAD51C, POLDIP3, SNX33, HEATR3, XRCC6,
RPL36, CHAF1B, SPRYD7, CEP128, AMOTL1, TAOK1, CENPB, ARNT, RPS3A, USP39, DARS2, MAT2A, SRSF4, DDX52, STMN1, TRIM28, EIF3H, SPTLC1, SEC24C, FEN1, ANP32B, ANAPC5, CHMP3, PRDX6, MSH2,
NHP2, DTL, ELOA, AP3S1, RPS27L, SART1, GPATCH2, LRPPRC, ANKRD34B, RHBDD2, AFG2B, NAA15, BCL6, DNAJC21, BAG3, ATP1B3, YPEL5, DUT, GLI2, IFT54, EIF3G, HMGA1, IFT27, AGAP3, NUBP2,
RPSA, TROAP, HPF1, SKA2, PSMA7, CNN3, TARBP2, C2CD5, RNF123, MRPL40, JADE1, CDC50A, LUC7L, ERAL1, PPP3R1, CDC27, CDC73, HADHB, CBX3, HOXA13, HAT1, RAI1, NEIL3, CILK1, ALDH3A2,
IFT22, PUS1, SART3, TIGAR, SUDS3, MAP3K21, MEIS2, CLP1, PSMB4, PSRC1, FAM219B, PPP1R13B, ARPIN, RAMAC, THUMPD3, PSMD3, PTPN11, PATL1, AP2B1, NMT2, SOX2, GTF2H3, VPS51, TNFAIP1, TOR1AIP2,
TULP4, RBFA, DDX41, PON2, ZNF250, MRPS6, PPP5C, STEEP1, RTRAF, DDX23, RPLP1, DIP2C, MTHFD1, SIK3, RAB11FIP2, DNAJA2, PTOV1, PEF1, LYAR, KLHL9, CERS1, MROH5, RBM14, CHTF18, IWS1,
IFT57, CDC5L, PDXK, PLEKHA7, STAT1, ZCCHC10, VAPA, HOXB5, LIG3, EIF5, PTRH1, KDM6A, KIF18A, EIF3C, BRD8, PSMC6, ERI2, PDHB, CAPZB, HEXIM1, H1-3, CAPZA1, LBR, ARL15, PYGO2,
GRAMD1A, CLNS1A, RACGAP1, WDR77, GRB10, CPSF3, NARS1, RPS17, HNRNPR, GCLM, PPP1CA, RPL38, LIN28B, PDCD11, NFKBIL1, CDCA5, SOS1, PMS2P11, ARF4, PSMA4, PAF1, SLC1A5, NPM3, EIF3F, EDC3,
UQCRC2, SETD2, PRDX3, GTF3C6, OTUB1, IRS4, GSTM3, UBL5, KRT2, USP9X, BUD31, SUCLG1, CANX, NPM1, PANX1, CROCC, SETD5, MGARP, PRKCSH, BANF1, MXRA5, RPL17, NUSAP1, CHP1, SLIRP,
NAP1L3, DDX51, UBE2S, JMJD6, YWHAQ, YWHAH, FLNA, PELO, HOXB9, FANCB, RBM3, ADAM15, PPIL2, ACLY, GNL1, CSPP1, UTP20, PPIL4, HTT, MRPS28, LINC00615, PPP1CB, DNMBP, YARS1, ZNF507,
KLHL26, SHQ1, PDLIM4, UBXN1, MRPS9, PPP1CC, MLLT11, EXO1, DCAF10, UBE2L3, ACACA, NCOR1, SLU7, SRCIN1, HMG20A, N4BP3, RRP1, PRDM10, WEE1, PIP4P1, NOPCHAP1, BRD3, RPS26, HSPA4, NIF3L1,
LIN7C, SIRT2, CTPS1, MRPL14, DPF2, MECOM, KIF23, EMG1, OXSR1, ASRGL1, EWSR1, PNISR, UTP18, BRSK2, PSAT1, PDIA6, PPP3CA, DNAJB11, CKB, ACTR2, RBM25, SNRNP27, ALDH18A1, PRC1, UBE2A,
HDX, ALDH1B1, MLLT1, CHCHD4, NME1, ILF2, PTPN12, SNAPC1, FAM133B, MYBL2, TGFBR3, ARMC6, AGK, H4C1, CPOX, HMGB2, SPCS1, WDR25, CDC42EP1, HMGA2, UBA52, NDUFV1, MCM8, POLR2L, AGRN,
EMSY, ARK2N, EIF4E, WDR33, HDAC2, ZNF512B, CRKL, CUL5, KATNIP, MOV10L1, ANKS6, HDAC1, CDC42, FBXO3, TBL3, SACK1B, NUCLEOLIN, CAMKMT, COASY, RPS5, FCHSD2, MAEA, NSRP1, HIC2, ADSS2,
RC3H2, ANAPC7, NADK, SEC13, PIGX, RPL8, LTBP1, DDX19A, WBP4, FBRSL1, ARAP1, EXOC4, AMMECR1, ZNF3, DNA2, MAP2K2, TBL1XR1, HLTF, MTRES1, DPCD, SUCLG2, SIPA1L3, WDR18, ZDHHC8, WRAP73,
SSRP1, CCT2, POU4F1, MATR3, REXO1, GCDH, RPL37, KIF22, HOXB8, ZNF444, MAX, PDZD2, MRNIP, TARDBP, GPC3, TMEM33, PRDM4, PHF3, HSPE1, RNMT, MAGED1, ANLN, ATF7, AS3MT, AASDHPPT,
FAM204A, RICTOR, FRMD4A, DAP3, TBL1Y, MAD2L1, HDAC3, RPL19, RAD23B, AMFR, ERC1, LSM6, CCDC77, ZNF106, AOX1, MRPL58, EAF2, SNRPD3, CHCHD3, COA4, VDAC2, IFT46, CUX1, NDEL1, MRFAP1,
RBM8A, RGS10, RSRC2, IFT52, MRPL13, KIFC3, GMPS, ARMC8, GTPBP6, ZMIZ2, DNAAF5, GTF2B, PHLDB1, AP3M1, CEP295, JADE3, NCOA2, FKBP2, PCBP1, DHX57, SF3B5, C19orf53, CAMK2D, FAM32A, RNF220,
TANC1, MCC, PFAS, RERE, RPS12, FOXA1, FOXM1, OSBPL9, DYRK1A, BARD1, MRS2, TRUB1, CDC7, ATOX1, TRIM33, FBXO5, MITD1, FAM193B, TNIK, CHTOP, RPS27A, CSNK1E, RPL13A, SNW1, TTC38,
CETN3, RSF1, NPC1L1, CCNL2, RNF126, FDPS, MAGED2, CCT5, GTF2I, ATAT1, THRAP3, SARM1, ARHGAP11A, NKAPD1, FANCI, USP36, CFAP97, KBTBD7, PHF10, DCAF16, GNL2, PAK4, SSBP3, GABARAP, NCOA1,
NFRKB, RPS3, ATP6V1H, CSDE1, CLIC1, RAE1, REXO5, SSR4, SAP30, AGO4, DDX5, FASTKD5, TULP3, TPT1, CFAP298, PGM3, NKTR, AIRIM, EIF4E2, CABLES1, PLOD1, ARL10, TUBB4A, HNRNPL, STK26,
LATS1, C1orf35, IARS1, HIPK2, ZNF362, IQSEC1, DAZAP1, NF1, USP31, HSPH1, BCCIP, BMS1, DRG1, EIF4G2, CDC37, CDK2, PPP6C, PRKRIP1, ESYT2, CCT7, ALDOA, ZC3H14, YTHDC1, SSB, SCAPER,
NFIX, YBEY, OSBPL11, INVS, TCF12, BLVRA, ANXA2, PAXIP1, FHL1, PTPN13, WDR70, NARS2, LDB1, ZYG11B, MED19, TMSB10, ALKBH2, YRDC, ERF, UBR5, ZSCAN20, CNIH4, NXT2, YAP1, HNRNPA1,
SSBP4, DIAPH3, IQCC, TFAP4, PFDN6, ZNF391, MLF2, ANKRD40, RNF5, AASS, HAX1, NAA50, TMEM201, CCDC85C, RAB7A, NSMCE2, SIPA1L2, RMND5A, XTBD1, TKT, RPS29, FARSA, PTMA, PRICKLE3, MRPL32,
AHNAK, GMNN, ANKRD34A, E2F7, LANCL1, MTG1, DDX11L8, REPIN1, CORO7, SRP19, H1-4, CHEK2, ACOT8, APIP, MACROD1, EIF5B, CAPNS1, GCN1, ACAT1, POP7, MCRS1, LARP7, RBM26, SERPINH1, TUBB3,
SGPL1, SHMT2, LIMD1, IGF2BP1, PTPN18, DHX40, CCHCR1, CYLD, RPIA, VPS52, SMAP1, MMS19, GTF3C2, NUP50, HDHD5, COX16, TBC1D22A, IGF2BP3, MRPL45, SAV1, GNPNAT1, DENR, SAP130, WDR45B, SLC16A1,
AUTS2, CIRBP, EPPK1, ZC3H7A, ERBIN, ADRM1, ENTR1, NLK, ZC3H8, FAM193A, PANK4, SLIT2, ZSCAN26, ING5, GPALPP1, CCNT1, CSNK1D, CYTH1, CPSF6, SHROOM3, ZFP3, CASC3, LDHA, TOMM70, SBDS,
MSN, HNRNPU, ETFA, CMSS1, PUM1, RPS24, CCDC50, RPL14, PIK3C2A, DDX1, SBF2, TMEM41B, NUDCD1, EIF5A, RAB5A, GLG1, COPS3, NUDC, MRPL16, FLYWCH2, TMEM263, TRIM26, GID8, AFDN, PCLAF,
ATG7, IFT56, SKIC8, SNAPC3, SUGT1, DHCR24, WASH6P, ISL1, NDUFA8, CTU1, DPYSL2, GNL3, HNRNPH1, RPL21, CHORDC1, AP1G1, PFN1, MRPS12, PPIA, WDR3, DCP2, CINP, AARS1, RAB1A, IMP4,
PDCD2, RPS9, ANKRD17, UNC119B, FOXP2, DBNL, RPS10, PCMT1, RNF25, CLPTM1, GAR1, SFPQ, ISCU, JPT2, DIDO1, STAU1, PMPCB, ARL6IP4, DDX6, CDV3, NFKBIE, ZFP64, BEND3, STUB1, NEK6,
HECW1, PHB1, RASSF3, AP2A1, NUP107, PSMC4, STAU2, CHD1, PMPCA, TCEAL8, MIS18A, EZR, PARD3, UQCR10, LIN52, RECQL5, ALKBH4, RPL37A, ACO2, INAVA, AMOTL2, ELOC, NAF1, SOX4, SCAF1,
NFU1, PGAM5, GLRX3, TIMM50, GLOD4, IMMT, BCAS2, MSRB2, PYM1, BOLA2, CPSF2, GRWD1, SNRPF, EEF1A1, PISD, AFF4, ANKHD1, MYBBP1A, XPOT, SLC25A6, GNL3L, PFN2, SLX9, HNRNPD, PHAX,
SARS2, DTWD2, HROB, ISYNA1, HNRNPLL, CLUH, LMNA, CCDC82, COL18A1, CCNL1, PLOD3, TELO2, MCCC2, HSPA9, SETDB1, USP44, AKAP8, PBX3, MELK, RPS8, ZNF318, RRP15, SUPT5H, WDR12, YME1L1,
HTD2, TRIP13, ACACB, PIMREG, CTDP1, TMED10, KAT5, PRR12, SALL2, MED15, ARL1, FLOT1, ZBTB44, DIMT1, TRMT10C, EIF6, ACYP2, DDX55, CEP85L, GPANK1, OCRL, IFT38, SPEN, PAX6, RADX,
ARHGAP39, MAP4, AUNIP, SLC39A7, SEC61B, METTL2B, ATP5PO, PSPC1, PRDX1, NME6, CPVL, GTF3C5, ZCCHC17, SP9, MRPS26, KCTD12, GART, C5orf34, NME3, NUTF2, RPL36A, MAML3, COQ8A, DDI2, PDF,
RBM4, HDGFL2, GRHPR, MIF, GFER, ERH, ZNF608, CACYBP, DNTTIP2, MAP7, LRIF1, KIF18B, DDX54, KDM2B, ZNF814, HP1BP3, EPB41L4B, PLRG1, DPYSL5, RNF138, YWHAB, HADHA, DNAJB2, POLRMT, DMAP1,
RPAP1, IFT81, RBM27, NAA40, RBBP7, NUP58, PYCR1, NBDY, RPL18A, C12orf57, XAB2, KCTD5, ACTR1A, EEF1D, EIF2AK4, EXOC1, SMC3, MACROH2A1, INTS14, NFATC3, EIF4A2, MYH10, SLF2, AHR, SSX2IP,
TIMM8A, TPM1, TBC1D15, ZBTB8A, UCHL5, RBMX, UBE2N, TUBB8, SNRPA, SACK1H, FAM89A, LIN37, LTV1, CECR2, DHX30, MAP3K4, CENPV, POLR3E, NUP43, SKA3, QSER1, ZNF696, TADA1, PPIF, DDOST,
HSPD1, ZCCHC14, HDGF, RPL22, FN3KRP, SRP72, RASAL2, RPL24, USP22, ZIC2, CCT6B, RPL12, TMEM165, IPO4, MTPAP, CAMSAP3, ATIC, ZNF326, XRCC5, HSBP1, DDX12P, MPG, ADA2, POLR2J, FASTKD1,
JAKMIP1, BAZ2B, RPL29, RSRC1, H3-3A, DDX24, KIF2C, NEDD4L, TCP1, PTCD3, HDAC6, HSPA6, SYDE2, EDF1, ATXN10, AIFM1, RTF1, ZFHX4, TRIM37, ZFPM2, MRPS27, CRTC3, MAK, ERP29, ELP2,
DUSP11, ELAC2, G3BP2, ARID3A, GPBP1, RABGGTB, CCT6A, NHSL3, SNAPC2, SCRIB, RBIS, PCK2, PJA2, F8A1, MCM10, AP3B1, DDX11, OBI1, NDUFC1, PCCB, OSGEP, MASP2, C19orf47, POLR2E, NT5DC2,
SMG5, HDAC5, GLO1, PYGO1, CWF19L2, FBXO45, BCLAF1, UTP25, UGGT1, KRI1, CIZ1, ESS2, SF3B3, RWDD2B, COX5A, ANXA11, IQSEC2, SPTY2D1, BEX3, WDR6, MRPS17, CYCS, PGK1, TNPO1, GTPBP3,
SERF1A, CCSER1, KIFC1, MRPS22, MLEC, FSAF1, ZKSCAN4, RNPEP, U2AF2, UBR1, SPACA9, UQCRH, GTPBP1, MAP3K20, TOP3B, RAD50, KPNB1, GDI2, ELP1, CCT4, RNF213, NDUFB10, PFDN4, TRIM41, NEDD8,
SFXN2, LSM8, DNAJB4, STK3, RPS4X, TPI1, USP7, MAIP1, RBM10, ZNF581, GLUD1, KIF1B, IDH3B, PSMD1, SSR1, RPL9, BCL9, SMNDC1, NCBP2, ARHGAP19, GLI3, PCGF5, TXNL1, PNPT1, FUBP1,
IPO13, USP43, TTC4, SAP30BP, HIRA, JUP, PRMT3, HNRNPDL, ZHX3, RCCD1, H2AX, LSM4, ZNF839, KCTD15, NAA10, MESD, DNAJA1, YWHAG, CIRSR, PURB, HNRNPM, EIF3B, ZNF280C, TNRC6B, SRR,
FDXR, DEPDC1B, CDC45, TADA2B, RAVER1, UTP4, NUCKS1, RYR1, PBRM1, PHF6, GATA6, SDC2, EN2, DEPDC1, UBE2O, IFT70A, EDC4, ARHGEF2, PSMC2, NET1, EIF3A, CEPT1, CD2BP2, VDAC3, AIP,
MCCC1, CALR, IPO8, CALU, TYSND1, XRN1, PBX1, G3BP1, PFDN1, CLK3, AKAP8L, CDK5RAP1, PASK, EIF3D, POT1, TMEM9, LRCH2, MICOS13, SND1, NIPSNAP2, SKA1, SNU13, HYCC2, SEC24B, EIF3K,
PRPF6, HMGB1, KIF7, LAP3, DSG2, PSMA2, QKI, TOMM22, STT3A, RBBP8, SPNS1, KDM3B, RNGTT, RPLP2, LARS1, PDIA5, RPAP2, SDHA, BAIAP2, NPHP4, FBXL3, CSE1L, HACL2, CSRP2, RPN1,
ZNF229, SENP6, SMAD4, FOXD1, PRPF3, KBTBD6, ARID1B, SLC4A1AP, PECR, BAZ1B, RPL7A, MRPS16, SAC3D1, HOXA5, KSR1, HNRNPH2, KLHL20, COX15, BCOR, MRRF, PSMD14, RPRD2, KTN1, PPA1, SPMIP4,
ARPC3, C1orf52, MTIF3, PRMT5, GCAT, SAP18, VBP1, HNRNPAB, HIP1R, ACTG1, TM9SF1, CDK8, PICALM, THOC2, ANP32E, MRPL15, PDCD2L, DOCK7, DNAAF2, STX18, PLCH1, FBXO22, SPICE1, CDK5, ZNF773,
USP53, RP9, NCOA5, HELZ, AP2A2, RPL10, GLRX, MRPS2, PSMG1, GPS2, ELOB, NFS1, RPS19BP1, CHEK1, IRS2, FKBP8, NRDC, CCDC66, GNB1L, DCTPP1, RIOK2, DPY30, TARS2, RPL3, DROSHA,
ARHGAP33, SLC35E1, MYCBP, TEAD4, TEPSIN, TPRN, ZNF24, PPP1R10, TAF8, CDK12, IFRD1, MCM3, PRKCI, RPL13, PSMD10, YJU2B, CSNK2A1, KLHL13, CEP290, RPS19, NARF, RPS15A, HMGN3, RUSC2, SNRNP200,
SCO2, TP53, PROSER3, FBXL19, ESF1, FUS, RTCB, CPSF1, IGBP1, SEC61A1, MINDY4, SCAF4, BRD9, PSMC1, POLE4, DSTN, KANK1, DDX21, TUT4, CKAP4, DNAJC10, UBAC1, SESTD1, CLTC, PSMA1,
KHDRBS1, PSMA5, PITX2, SNRNP70, PRDX4, LRCH1, SETD3, CKAP5, ASMTL, LEMD3, ERC2, PARS2, PSMD13, HINT1, EMD, UTP14A, NDE1, LETMD1, NKRF, GPX4, WDR75, VRK1, ZFYVE26, MID1IP1, PWP2,
PPP1R14B, MAP7D2, PPM1K, SF3A2, PROSER2, ERCC3, HEATR1, EEF1G, PKN3, HOXA6, ZCCHC3, ARHGAP32, TAB3, PA2G4, SRSF1, DENND1A, CARM1, TUBB6, IPO7, LANCL2, RRP9, PCNA, MRPS25, POP4, GLI1,
FHIP1B, BIRC6, ALG1, TLE3, DIABLO, ATXN2, TUBA4A, TRA2A, PALLD, PTMS, HSD17B4, CAND2, SNAPC4, CDK1, RBM12B, POLR2A, RPS20, RPS25, EIF4EBP2, HOOK3, BRD4, CCDC12, DHX9, PTPN14, SATB1,
ACP1, SRSF6, ZC3H13, TPX2, UBAP2L, BMP2K, LARP1B, QTRT2, BIN3, AGO3, HDGFL3, FAM168B, PSIP1, SHKBP1, SP4, MRM2, PDLIM1, VDAC1, TFAP2A, RPL27A, ARID3B, AGTPBP1, SYNCRIP, HSPA8, MICAL3,
CTNNB1, PPIG, OGT, FKBP1A, CEP164, FAR1, ASCC3, NME2, TTLL4, PABPC4, MIA3, ING1, FBRS, FAM76B, ACTN4, SNX18, PAGR1, EXOC2, MRPS7, B4GALNT3, POP1, SHB, PAN2, RRP7A, LSM12,
POLR2K, ALKBH5, CNP, FXR1, TUBA1C, PTGES3, VCP, MGA, LINC02693, DNAJB1, ACTB, GTPBP4, GGT7, ANKLE2, POLR1B, DICER1, DBF4, FUBP3, EIF3L, CENPM, HSP90AB2P, NME7, DNAJC6, SF3B2, TFB1M,
SRPRB, TNIP2, PPIB, ZNF121, YWHAZ, TUBAL3, PAICS, RPL7, PPIH, HMGN4, TRMO, INPP5K, PPP2R2A, CCAR2, STIP1, ZC3H18, ARID5A, TIPRL, CWC15, ISCA2, EIF1, EBNA1BP2, PEX1, EARS2, LZTS3,
MAP7D1, SAMD11, GTF2F1, CCDC28A, GTF2H2, ATP1A2, CDKN2AIP, TAF4, RPL30, ATG10, TCERG1, CPSF7, CLASP2, HGH1, TCOF1, CHTF8, CARHSP1, KHDC4, SAFB, HSD17B7, PRPF38A, PSME3IP1, KCTD18, APOBEC3C, PNN,
EEF1B2, ZIC3, DGCR6L, HAUS8, PHB2, CBX4, HNRNPUL2, PM20D2, NVL, UBR2, TSPYL1, USP10, RPS6, NAMPT, GPI, MRPL48, RDX, RNF7, NDUFA13, IFRD2, DYNLRB1, CBX5, EIF3E, IMP3, TCF25,
RAP1GDS1, MDK, HSPB1, SLC25A13, TRIM65, ABCE1, USP30, SP3, ISL2, UCK2, BSG, BRCA1, ZNF207, PES1, ZCCHC8, POLR1C, MAMLD1, SPATA7, PBDC1, RHBDF2, RRP12, WDR5, WASL, DYNC1H1, RNF40,
XPA, FAM199X, COX5B, MAPK3, UTP15, SMU1, MRPS34, ZC3HAV1, HSP90AB1, TXNDC12, SLC17A8, VAPB, ANAPC10, ZBTB1, RBX1, DDX28, PBX2, PPM1F, SCD, DYNLL2, INPP4A, TMPO, RTL6, PRAME, RBM17,
CISD3, LARP4B, TPP1, MCM4, PLEC, MTR, CUL4B, TIMCC, ARRB2, COPB1, AQR, C2orf68, ZNF555, CGGBP1, CMC1, TXNDC17, PATJ, SMG7, EPRS1, PHLDB3, MRPS23, RNF114, SNRPC, COPS4, MTHFD1L,
EIF2S2, VANGL1, DNAJC8, GRB2, DDX46, BAG5, DDX39B, NEFH, SFSWAP, AFG2A, TMLHE, TSLIG3A, PURA, AIDA, MRPS11, PDHX, MTUS1, DDX49, DDX50, KLF4, EAF1, RCC2, FTSJ3, AMER1, PPIL3,
PLS3, PDCD6IP, CHD2, GTF3C3, TIMMDC1, ATP5F1C, POLD3, GTF2H5, CREBL2, KDELR2, SSR3, SDE2, MRPL33, TBR1, PRRC2B, RPL5, CKAP2, UCHL1, CDK11B, BTF3L4, RTF2, SF3B4, CSNK1A1, SOX21, KRT1,
MRPL22, CARD9, SNRPE, PUSL1, AIMP1, SRSF3, GATA2, PITRM1, RC3H1, IGF2BP2, EFHD1, UPF1, RPTOR, CUL2, EIF4H, ACAT2, IPPK, MAP7D3, IMPDH2, ALDH1L1, TRA2B, KARS1, HIRIP3, AFF3, CWF19L1,
PCNP, SHC1, ARHGDIA, LIN54, HSP90AA1, IFT172, CDIPT, TCF20, RPL32, API5, SUFU, XPO1, KDM4D, LUZP1, ARAF, SATB2, EIF2AK2, MEX3B, RAB2A, ELAVL2, MFF, PDZRN3, ETV6, MEAF6, CDC25C,
NELFCD, SREK1, ZNF609, RPL22L1, TTN, DHX8, MORF4L2, GLUL, H1-10, YTHDC2, ALYREF, PCGF3, TATDN2, USP3, AP3D1, MAP2K3, MDM2, TOP2B, PPID, CCNT2, DERL2, STX17, RPA3, WARS1, NSMCE4A,
ARHGAP31, ADD1, HUWE1, LAMC1, SNX8, CCNA2, C8orf33, PARK7, MORC3, RCN1, PPM1G, AP3M2, SBF1, GATA4, TFRC, CDKAL1, TUFM, KHSRP, DIS3, GTF2H4, FMR1, ETV3, SF3B1, CDK4, GTF3C4,
HNRNPA3, ZKSCAN8, PRKRA, TK1, DMD, POLR1D, ZMYM5, CDK5RAP2, CTR9, ZC4H2, SNRNP40, PPP6R1, ELL3, PRPS1, TXNDC5, TAB1, GPAT4, STK11IP, MPP2, FAM50A, RPP30, WDR43, LPCAT1, MADD, ROGDI,
ZCCHC9, DEK, OPA1, RUVBL2, ZCCHC2, BBC3, MRM3, CWC22, TIMM13, MCM6, PSMC5, WDR46, NCAPG, ATN1, TCP11L1, MPDZ, HSPA14, NXF1, ZMYM6, CAMK2B, RECQL4, CC2D1A, ZC3HAV1L, UNC45A, ZNF552,
TRIM11, HIGD1A, CAMK2G, HMMR, EIF4EBP1, ZSWIM1, UFM1, NUP205, C18ORF21, SCNM1, AAR2, RPL28, SLC39A6, ATG2B, METTL13, SH3KBP1, PLEKHA5, SLTM, JCAD, DNAJC3, HK2, YAF2, SARS1, TINF2, PLK1,
GTF3C1, PSMD4, EIF4A3, SEC22B, TRMT1L, C1orf159, ACADM, DHRS7B, SRSF11, INPP5F, CNN2, NAP1L4, SSBP1, PSMB2, CTTN, RNH1, PUF60, SESN2, TTLL7, TCEANC2, ZNF146, GAPDH, CITED2, KIF20A, MIX23,
MAPK1IP1L, AHCY, PRRC2C, TRIM14, U2SURP, NUP62, HSDL2, FANCD2, PRKAR1A, TTC1, GRPEL1, GLRX5, SFXN4, POM121C, RANBP2, ZKSCAN1, CEP170B, RANBP1, MORC2, PTBP3, ATP5IF1, MED4, UBA1, NUP42, WASHC3,
TCF7L2, LZTS2, CNBP, CDKL5, TALDO1, MIMS1, TNRC18, USP37, POM121, LDHB, TAF15, KATNA1, TCHP, TXN, PALS1, SEC24A, TAGLN2, GMDS, TTLL5, B3GALT6, PGLS, PEAK1, GTSE1, NEO1, CNKSR3,
CLPB, IRS1, ANKRD11, HOXD3, MOGS, USP6NL, DTX2, CCDC34, GSTK1, HMX3, KRT9, PSMB1, AP2S1, UBE2G2, SAP30L, MRPL30, MORC4, FUCA2, ARHGEF18, TNRC6A, SIN3A, CENPT, BMI1, SAXO6, ARGLU1,
MRPL37, RBM15, MTPN, ZSWIM7, CSTB, KDM1A, HMGN1, SRP9, PSMD7, NFXL1, THOC3, THTPA, MEPCE, PQBP1, ZNF706, SIK2, NUP214, PIP5K1A, LRRC40, ARAP2, PPP1R13L, ZFR, TENM3, DCAF8, TOP2A,
SPCS3, PIAS2, RBM22, MRPL39, GSPT1, PREB, MRGBP, ATP5F1A, RBBP6, TMX3, HSPBP1, PGP, HELLS, CEP170, RBM39, EIF4B, TSR1, HNRNPA2B1, LRPAP1, MPP1, HNRNPC, RBL1, SYAP1, MYH9, RALY,
DNAH10, EIF4ENIF1, CHERP, METTL15, LARP4, COMMD4, LAGE3, RPS28, DHX16, CBR1, AHCYL1, SRP54, LYPLA2, EFTUD2, MDH1, CCDC8, DDX20, TMA16, PSMD8, DMPK, C1QBP, RING1, ZSCAN29, SNRPD2, NRIP1,
RPL18, NELFE, AMOT, ATP1A1, MAZ, HNRNPA0, PLPBP, MTREX, TRIM8, MKLN1, NMT1, NUBPL, YEATS4, NUP155, TUBB2A, CD2AP, ATP6V1A, SDHB, SRP14, PTBP1, SIM1, CDC20, MDC1, WDR82, NSUN3,
CDKN2A, TIMM8B, MMAB, SAAL1, NRDE2, NEK2, POLR2B, HSP90AB4P, TOMM34, VANGL2, MTDH, XRN2, ARCN1, NUP133, PCF11, CDKL2, SLC7A5, CDC6, TCEA2, SIN3B, CAPN2, CSNK2A2, DCUN1D5, BLM, MRTO4,
STK4, PHF8, SCML2, LTBP3, DPM1, FAM120A, EIF3M, DNAJC7, SRSF10, POLR1E, DNTTIP1, NUP93, CAND1, MORF4L1, DCTN4, PSMD9, RB1, SLC25A11, CMC4, TRRAP, SALL1, ZNF511, BAG4, SLC25A22, WASHC4,
FAM120C, RPS21, FASN, SUB1, AFF1, WWTR1, RPL26L1, CCDC15, RDH13, SIPA1L1, IFT20, GTF2IRD1, SCO1, YY1, HNRNPK, MLLT3, CHD4, PRP4K, TRIM27, AARS2, MCM7, HEY1, GYS1, TDRD3, ENTREP3,
STOX2, UBN2, STOML2, CWC25, CCDC47, BAG2, RNPS1, ELL2, PML, RPS11, GPRASP2, SRSF7, GIGYF2, BCAP31, MPHOSPH10, NELFA, HSD17B12, RNF169, JMJD4, CBX8, TBC1D4, CASP2, CYC1, ECD, UFC1,
PINX1, CHD8, NELFB, SACK1G, PDCD5, SENP2, DHX36, PCSK6, CALD1, SENP1, ERICH1, CMAS, PRMT1, SRPK1, CALML3, METTL17, FIBP, GPC4, MACROH2A2, DENND2B, GAPDHS, SLC1A3, MRPS31, TRPS1, CA2,
ALDH9A1, SP2, POLR2C, NACC1, VWA8, PRPF4, MYDGF, MAP6D1, MYC, SECISBP2, IRAK1, LMNB1, R3HDM2, MRPL46, RCN2, BTBD7, EP300, UMPS, MOV10, KCTD10, SAMHD1, PRR14, MKI67, MAPK1, RIOK1,
PHETA1, HOXC9, CASP9, TUBB4B, EPS15L1, HPS6, LSM2, PIN4, SCYL2, ATP1A4, ZBTB10, NUP54, TBL1X, ANAPC2, C12orf43, RPL11, PARVG, PFDN2, DPYSL3, C6orf120, POLR1G, LSM14A, CBFB, ELOF1, CDK9,
HOXC11, KIAA1671, COA3, RAB34, COPS8, RPF2, BTF3, YTHDF1, CETN2, TACO1, QPCTL, SMG6, ADAM2, HNRNPH3, RRM1, DNAJA4, LIN9, ALDH1L2, CLN6, GEN1, RPS13, RRS1, TRIM24, TP53BP2, SNRPB2,
SLAIN1, EIF1AX, LUC7L2, MANF, CYTH2, EEF1E1, RPN2, CHD9, RHOT2, ENY2, RITA1, BRD2, UBTF, AIMP2, INA, PBX4, RPL35, WTAP, JPH1, FBL, PRPF38B, TUBA8, DDX18, ASPH, CLSPN,
SUCLA2, RBM41, DKC1, SGF29, MDH2, ZNF598, AGO2, RBBP4, DOCK6, MRPS14, HMGB3, PSMD6, PSMD12, CIAO1, HOOK2, MRPS15, POLR2H, COA7, PSMG3, IFT88, TCEA1, TCEAL4, EP400, ERCC6, ZNF503,
SKP1, BCR, MRPS5, LAS1L, TET2, ZBTB9, ADGRL3, MCRIP1, CCDC120, SH2B1, FAF2, WDR36, GPC1, UBOX5, FOXK1, RRP1B, RARS1, ZNF638, PCBP3, NAV2, TCAF1, PLAA, FBN2, RPL36AL, ACD,
ARF5, P4HB, ARHGAP21, IFT74, TBX1, IFT80, MAGED4, BAZ1A, GIGYF1, TRAM1, LMO4, ANKRD54, CCAR1, BCKDK, MRPS18C, WDR26, TRIM71, ING2, TLN1, NCOR2, HLCS, PPP2R1A, RAD18, SLC30A9, ZNF740,
DCTN5, KPNA3, NSUN2, NDUFA5, HSPA5, PHLDB2, CLASRP, NTHL1, SUPT20H, ADNP, SNRPA1, PSMD11, DARS1, FKBP3, ATP5PB, TTC27, DNAJA3, CEP85, LMNB2, PRMT2IP, GALK1, XIAP, DCAF7, SUMO2, GSK3B,
LUC7L3, RLIM, MTRFR, FBXL12, GPATCH8, PSTPIP2, ZMYND11, PRDX2, TRAPPC8, ANXA5, NUBP1, COX4I1, NUDT5, SULF2, FARP2, MFAP1, LMO7, CBX2, ESCO2, RPL23, DYNC2I1, NUP153, CIAO2B, RPUSD3, EEF2,
GPC6, IREB2, DCAF1, TPR, BYSL, IPO9, BRIX1, GSTP1, POLR1F, APEX1, HK1, PCCA, DPYSL4, RPL31, MRPL24, HSD17B10, CUL7, GPHN, TMEFF1, XRCC1, PRPF19, KLF16, SUPT3H, UPF3B, DHX33,
TFG, RPRD1B, DYNLL1, MTHFD2, OSBPL10, RPGRIP1L, LATS2, MBNL1, DDA1, HERC2, PCGF1, POLDIP2, SRRM1, DNAJB14, ZBTB48, RPA2, DOCK10, DNAJC17, DDX47, TRIP6, SF3A3, MED12, TRERF1, OTUD4, NDUFS7,
SCAF11, OSBPL8, YLPM1, HNRNPUL1, RPS27, SRRT, AAMP, RPL26, BOLA1, FARSB, CSK, RRP36, FAHD1, YWHAE, CEP350, SORBS3, RPP38, RANBP10, MRPS24, PPP6R2, NTPCR, PSMA3, ABL2, IRF2BP2, LSM3,
COPB2, AGO1, YBX1, MAP4K4, MIB2, PIN1, MLLT10, GATA3, HSPA4L, RIOK3, TRMT112, R3HDM1, FIP1L1, SASS6, N4BP2L2, GTF2H1, HMGN2, AP2M1, CFL1, DAXX, PRKDC, MCTS1, FTSJ1, GPN3, FOXC1,
PRSS3, TRAFD1, BZW1, RUVBL1, RPL23A, DACT3, FAM216A, SAMD10, TENT4A, NDUFS5, RPL10A, NASP, RAD51AP1, ZNF664, IARS2, RAB1B, SUPT16H

Study: PMC6879830
